GSE142210 4 V 1 PANOBINOSTAT HUMAN
Homo sapiens, Enrichr library RummaGEO DrugPerturbations 2025

Study: GSE142210
Set type: genes differentially expressed after treatment with a drug or compound
Resource: https://rummageo.com/

Up-regulated or higher (435):
AASS, ABTB3, ACADVL, ACBD7, ACOT8, ACSF2, ACSL6, ACSS2, ADAM15, ADRB2, AGFG2, AHCYL1, AHR, AKR1B1, ALAD, ALDH2, ALDH3A2, ALPK1, AMOT, AMPH, ANKRD10, ANKRD54, ANKZF1, ANO10, ANXA1,
ANXA5, ANXA6, APOBEC3C, APOBEC3G, AQP3, ARHGAP18, ARHGAP9, ARL4D, ARMH4, ARRB2, ARRDC4, ASAH1, ASB6, ASMTL, ATG2B, ATP10D, ATP6AP2, ATP6V0D1, ATP6V1B1, AXIN2, AZIN2, BACE1, BACE2, BBS2, BBS7,
BCKDHB, BIN3, BLCAP, BLVRB, BMAL1, BMP7, BPGM, BTN3A3, C11orf71, C1orf21, C20orf96, CA12, CALCOCO1, CALD1, CALR, CASP9, CBR1, CCDC69, CCN4, CCND3, CD82, CDC42EP3, CDKN2B, CDON, CDPF1,
CEP41, CERCAM, CFDP1, CFH, CHMP1B, CLCN4, CLPTM1, CLSTN3, CNN3, CORO1A, CORO2A, CPT2, CRMP1, CROT, CSRNP1, CSRP1, CSRP2, CTSF, CTTNBP2, CYB5R1, CYBRD1, CYP2U1, DAB2, DACT3, DAGLB,
DDIT4, DHTKD1, DIPK1A, DKK3, DLC1, DNAAF3, DNAJB1, DNAJB4, DNAJC1, DOK4, DPM1, DPYD, DPYSL3, DSE, DTD1, DUSP10, DUSP14, DYNC2I1, ECM1, EDIL3, EFEMP2, EFS, EGFL7, EGLN3, ELL2,
ELMO2, EPB41L1, EPHA4, EPHX1, ERLIN2, ERP44, ETNK2, EXOC6B, EXTL2, FAM114A1, FAM171A2, FAM89A, FBH1, FBN1, FBXL2, FBXO31, FKBP7, FRMD4B, FSTL1, FTO, FXR2, GABARAPL1, GABARAPL2, GABRB3, GATAD1,
GBP1, GBP2, GCAT, GCDH, GCLC, GCNT1, GFPT2, GGT7, GK, GLG1, GLI1, GMDS, GMNN, GMPR, GNAI1, GNAI2, GNB1L, GOSR2, GPAT4, GPR153, GPR155, GPT2, GPX3, GRAMD2B, GSDME,
GSR, GSTM2, GUCD1, GXYLT2, GZF1, H1-0, H1-2, H2BC21, H2BC9, H4C15, HDAC5, HECTD3, HERPUD1, HIBADH, HLA-B, HOXD13, HPSE, HSD11B1L, HSPA5, ID2, IFI27L2, IFT25, IFT70A, IFT70B, IGFBP3,
IGSF8, IL1RAP, INKA2, INPP5K, IPO13, IRX1, ITGA1, ITM2B, ITM2C, JARID2, KATNB1, KCNE4, KDM4A, KHK, KIAA0513, KIF5C, KIT, KITLG, KLHDC8B, KYNU, LIMCH1, LITAF, LMBR1, LONP2, LOX,
LRATD1, LUM, LYPD6, LZTR1, MAGEH1, MAPK8IP1, MAPRE2, MECOM, METAP2, MGST1, MICA, MICU1, MIMS2, MIPEP, MLLT3, MOCS1, MORN5, MOSPD3, MPST, MPV17L2, MTAP, MTUS1, MXD4, MYCBP2, NANS,
NCALD, NDRG1, NDRG3, NEDD9, NEK9, NIPAL3, NKIRAS2, NMT2, NPPC, NUP93, OSBPL2, OSBPL6, OXNAD1, P4HA2, PACC1, PAIP2B, PALLD, PAMR1, PAPSS1, PAQR8, PAX3, PBX1, PBXIP1, PCDH1, PCYOX1,
PCYOX1L, PDE4DIP, PDGFD, PEBP1, PEG10, PEX5, PFKFB3, PFKM, PGRMC2, PHGDH, PHOSPHO1, PI15, PIGS, PIK3R3, PITRM1, PJA1, PKM, PLAA, PLCD1, PLEKHA2, PLEKHA5, PLPP1, PLSCR4, PM20D1, PNKD,
PNPO, PRDX1, PRDX2, PRICKLE2, PRKCA, PSG4, PTGFR, PTGR1, PTPN1, PTPRM, PTPRR, PXMP2, R3HCC1, RAB26, RAB29, RAB40B, RAB5C, RABL2B, RARB, RCBTB1, REEP1, RELL2, RIC1, RIDA, RNASEL,
RND1, RPN2, RRP7A, RSU1, RTN2, RUSF1, SAMHD1, SARAF, SAT2, SCG2, SCN4B, SCPEP1, SEC14L5, SEC22B, SEL1L3, SELL, SEPTIN6, SERPINE2, SESN3, SGSM3, SHPK, SLC12A8, SLC16A4, SLC17A7, SLC25A39,
SLC25A42, SLC27A1, SLC2A10, SLC30A3, SLC38A1, SLC38A3, SLC44A3, SLFN5, SMARCD3, SMOX, SMYD3, SNAI2, SNAP29, SND1, SNN, SNRNP48, SNTA1, SNX1, SNX18, SORT1, SPARC, SPIDR, SPTLC3, SRPX, SRXN1,
SSBP2, ST3GAL1, STAT2, STC1, STOML1, STX5, SV2A, SYP, SYT12, TAC4, TAF13, TANGO2, TBC1D10A, TENM3, TENT5A, TERF2IP, TESK2, TGFBI, THEMIS2, THY1, TJP3, TM2D2, TMEM192, TMEM198, TMEM37,
TNFRSF10B, TNFRSF19, TPST2, TRAFD1, TRAPPC6A, TRIM16, TRIM35, TRIM4, TSC22D1, TSPAN2, TSPAN9, TTC38, TUB, TUBA4A, TUSC3, TXNDC16, TXNIP, UBE2H, UBE2L6, UCHL1, UFM1, ULBP2, UNC45A, USB1, VAT1L,
VPS37A, VSIG2, WDR54, WIPI1, ZCCHC24, ZMYND10, ZNF394, ZNF502, ZNF841, ZNHIT1

Down-regulated or lower (400):
EXOSC10 SOX17 BUB1B VMA21 SPRED2 PHF19 SFXN4 CD99L2 FBXO4 ANP32B TES ARF6 B3GALT6 IL18 CDKN2C PCOLCE2 SUPT5H EPC1 PCDH7 TRPV2 TIMM50 ARHGEF35 DIAPH2 NR2F2 PNMA3
TLK2 BHLHE40 FOXL2 CDCA8 MYEF2 NPAS2 PA2G4 KCTD15 PRC1 PF4V1 CCL2 EXO5 ITGB5 AKT2 PGAP4 POLE2 KIF15 WSB2 GNPDA1 CHRAC1 HOXC9 LMNB1 CLVS2 NRP1 DNAJC2
ITPRIP DKC1 CRYBG1 ZPR1 TFPI TCERG1 ZNF736 CDIN1 CTBP2 PAQR7 PATZ1 SPPL2A CHKA VPS35L SHTN1 ZNF595 PBDC1 OSBPL10 NCSTN BAZ2B FUBP1 CDKN2AIP ZNF780B BCCIP MSRB3
POGLUT3 PPP2R2C CEP43 SMAD1 APLP2 FRMD5 MSANTD3 TNFAIP2 AFAP1L1 MAP3K4 KAT6B MRPS35 TPM1 CFLAR BCL2L2 HNRNPH3 ESPL1 FLVCR2 NR2C2AP AJUBA RGN CDC25A HHEX EZR LSM14A
TMEM248 POLR1E CERS2 KCTD7 MERTK CTPS1 PHKA1 CHFR KLF11 PAF1 HMGA2 GOLM1 WNT7B C8orf88 SERPINE1 GAREM2 SMYD5 HNRNPDL MED29 KMT5B KIF4A TBC1D8 ZC3HC1 MARCHF8 TMEM87A
IFIT2 ETS2 BRPF3 DNAJC9 SF3A3 ANAPC16 SMNDC1 NALF2 SACK1G PLAU EPB41L4B INPP5A PON3 IL17RB NCAPH TRIM6-TRIM34 MARS1 SLC35G2 TYMS ARID1B AURKA CDCA4 EPB41L2 KIF21A TMBIM4
PPARG SNCA C1orf115 SMC3 WBP1L CD164 SVIL CAV2 PRKCZ ZNF146 PDCD2L EOMES METTL21A IRAK2 TTC27 GULP1 ARID1A RIOX1 MYO19 SMAP1 MRPS16 LANCL2 NAB1 PCDHB16 TIAL1
ATIC JADE2 PLEKHA1 SCRN1 NMI NRARP NEK6 TPBG SEMA3E RBMX SOCS2 KLHL14 ANAPC7 CANT1 TIMM21 ZFP36L2 PARD3 S100A4 ZNF239 YARS2 PNN ZBED5 CENPO STPG1 PTPN12
LZIC SDR16C5 PBX3 CARS1 HELLS TRAF3IP2 MTO1 NUP35 ZNF185 SPAG5 PTPRA CEP55 TSPYL5 EARS2 FUT4 FHL2 PHF2 CHEK1 GLDC LAMC2 MSL3B NRDE2 TMEM185B SPATS2L SYNM
DNA2 BAIAP2L1 TNFRSF11A SOCS6 CDV3 AKAP12 ERLIN1 ASIC2 OGT MTERF4 TACC2 ASAP2 EDN1 CHD1L MSL1 PLAC8 RASGRF2 FBXO27 NGRN DSPP GALNT15 RPL7L1 PRMT5 ALG13 NDST2
FBXO11 CASP8 GARS1 BRD9 SUV39H1 POLE4 UNK ZNF780A TYSND1 CDCA7 IRAK1 ZNF367 LIF SLC35F2 TMEM254 TLK1 TRMT2B ALDH7A1 PPFIBP2 LCLAT1 NSMAF KLHL4 UBTF ASPNAT CEP85
TM4SF1 PSMD11 SCAF8 IMMT SPATS2 RCC2 TMEM18 RAD51D UNG ZNF236 RACGAP1 TSR1 RBM3 ULK3 KLF6 TM9SF4 CTSC CASC3 SMARCD1 LRIG3 TLNRD1 OPLAH SYNCRIP BHLHE41 CRACDL
IL13RA1 NFKB1 MTHFD1L ZBTB5 TRIM21 TTK MICB CWF19L1 CLIP1 JAG2 CYP20A1 UBE2D4 SUPT16H C10orf88 TPX2 TIRAP ZBTB2 COLGALT2 OCLN MRPL9 KPNB1 TM4SF18 MCM6 WLS AFAP1L2
GNE TMEM216 SLTM LRP11 THUMPD2 POLA2 FBXO6 MEPCE UCK2 ARSJ HOXB9 NSUN2 MCRS1 GTF2I PERP RBM24 E2F5 DDX56 UGDH RCC1 BMP6 SLCO1B3 HNRNPU KIF23 FOXD1
BUD13 SLC35F3 PLK4 RBM39 SQOR ANKRD44 EID2 STAT6 E2F3 PDCL3 F2RL1 FUNDC1 PSTK VAX1 ECPAS KCMF1 SPRY4 ERMAP MX2 ANP32A UBE2E2 PIGO SPDL1 FHIP2A LTV1
NRIP3 PPRC1 PPP1R3D COA7 GLB1L2 RHPN2 ZNHIT6 DNAJC5 EPHA2 ARHGAP4 MELK ASXL1 REXO5 SUMO2 PNISR THSD4 AGO4 STAMBPL1 PHACTR2 PSMC4 TUBB6 SLC25A16 GTF3C6 SRSF7 HNRNPF
